Set: Ripasudil
Species: Homo sapiens
Database: Enrichr library LINCS L1000 Chem Pert Consensus Sigs
Set type: genes differentially expressed after treatment with a drug or compound
Resource: https://maayanlab.cloud/sigcom-lincs/#/Download

Up-regulated or higher (243):
LAMC1, TGFBR3, PMM1, MAOA, CKB, CDH1, CASP9, RAB25, UBL3, COL18A1, MYCL, LRBA, LMNB2, ZBED1, MBTPS1, MAGEA12, NDUFA10, SMARCA1, TGFB1, BANK1, GREB1, GALE, ZWINT, MB, PIEZO1,
PPARG, EHMT2, CRISP3, PPP1R10, FIS1, ZMIZ1, TTN, CNPY3, CLDN4, NEK2, SIDT2, PFKL, LTF, NBL1, CHN1, SORBS2, TGM2, USP13, EPCAM, APOBEC3B, TSPAN4, SF3B2, RXRA, NEDD9, GNA11,
LGR5, EHBP1L1, KIF14, SORD, CRISPLD2, ZSWIM8, SYT1, CYBRD1, RPN2, FOXM1, CAMK2G, JADE2, PALLD, FBXW4, NOTCH3, G6PD, TENT5A, CTSH, MBOAT7, DLG5, EDRF1, BID, PXN, MAGEA6, PLPP1,
FOXA1, DCLK1, MAP3K5, TNNC2, PI4KA, IMPA2, CXCL3, STUB1, DCLRE1C, STC1, VPS37C, ACTA1, PHYH, RMND5B, ENPP2, GRIA2, IRS2, NUSAP1, KANK2, SVIL, RBM47, DUSP5, TOR3A, SPINT2, NQO1,
GALNT7, TGFBI, CST3, VGLL4, PLPP3, TFF3, VCL, SH3BP4, AKR7A2, SLC38A10, FUCA1, FAM13A, MEF2C, COL15A1, SETD5, TRIM28, PCGF2, TPI1, CDC25B, RERE, TPTE, RNF167, TADA3, CDC20, UBE2S,
ESPL1, CSGALNACT1, PACSIN3, HIC2, PPP3CA, SMC1A, GSTT2, KRT7, GPI, PGAM1, AKR7A3, HMGB2, NUMA1, DHTKD1, USP18, PKM, CCDC86, VEGFA, SLC2A4RG, PACSIN2, ZCCHC14, CHKA, MLPH, ISG15, EPS8,
DDAH1, TMEM158, FRAT2, PGAP3, PER2, CHIC2, FASN, SERPINI1, CD302, RUVBL2, UBA1, GSE1, SLC25A1, MAGEB2, ETS2, GATA2, MAGEA3, NVL, AQP3, DKK1, TBX3, PLXNB2, KYNU, ALDH6A1, NFATC3,
EXOSC4, CENPF, SFRP1, RPS6KA5, ECHS1, TM7SF2, ID1, PRPF19, SNAP25, CCP110, INPP5A, DACH1, ANO10, OSR2, SSX1, PGD, LGALS1, IGFBP5, IL6, PCBP2, SEPHS1, CEBPA, PRAME, CS, NRGN,
PRC1, OLFM4, EMX2, MEPCE, TCF25, EPHX1, LYST, CHGB, CAPNS1, CXCL2, PDZRN3, KIF2C, MSRB2, P4HB, AGR2, ADCY1, AKT1, NCOA1, GALC, GNAS, AP2M1, NME4, CCR7, FZD5, IFT122,
PITPNC1, CHMP6, NASP, CTBP2, FBXL12, KRT19, PFKP, GDF15, ORAI3, COL21A1, FOXG1, JCHAIN, TOP2A, PDK4, DGKD, THOC5, TBCD, COL4A5

Down-regulated or lower (248):
CLIC5, GPER1, PPP1R16B, NSDHL, BICD1, IL18, HSPA13, SC5D, COX7A2, LAMC2, KLK7, ACTR3, ADGRL2, SPINK1, COMP, SRGN, TUBB2B, SST, FLG, SERPINA5, GAB2, CX3CR1, S100A8, DUSP11, HMOX1,
NAT1, TPD52, SEC61G, NSG1, FRMD4B, EIF3M, SERPINB5, DCPH1, SPRR1B, ASS1, CSRP1, KLK6, PTS, SLC16A2, RWDD1, LGALS4, ARHGDIB, STK10, LACTB2, BEX1, SRPX2, CDH19, KRT6B, DOK5, TM4SF1,
LPL, RABGGTB, CD69, LSAMP, MT1X, SOX10, TRAM1, ATP8B1, CLEC2B, PLLP, TANK, BCAT1, PTHLH, AEBP1, UFM1, SAR1B, KLK8, PLS3, AQP1, CALD1, TM4SF4, NSA2, HAPLN1, DSC3, RBP1,
SPRR2B, AOC1, CHI3L1, GMFB, YIPF5, RARRES2, KHDRBS3, BHLHE41, CDH2, TEK, PELI1, ACKR3, TRIM22, IFNAR2, MCL1, RPRD1A, ST3GAL6, SLC39A8, AK4, MMP10, CRYAB, TTR, KLK10, PRKCQ, ZBED2,
GAS1, DSG3, IL15, CCND1, BGN, ANXA1, SYNM, RPL39L, TIMM17A, LYPLA1, MAB21L2, SCRG1, E2F2, ST6GAL1, RPS6KA3, RPS27L, PFKFB3, MCAM, SKP1, CLINT1, DNAJB9, KLK5, ERG, RBM34, NNMT,
TF, MRPL13, CAVIN3, WT1, HOPX, MYRF, PTGIS, GOLT1B, KRT14, OSMR, VSIG4, IL36G, MS4A4A, TRIM29, KDM5D, PNMA2, SLPI, MAFB, KLK11, HSPA8, MIA, ADGRG2, BCL2A1, CTSS, IFRD2,
HTRA1, AREG, CEMIP, SLC38A1, FZD6, LYPD1, TGFBR2, FBXO3, MTDH, MATN2, CRYZ, MCOLN1, MGLL, FXYD5, SREK1IP1, LSM5, KCTD12, MAGT1, EVI2A, MT1H, ICAM2, CCDC6, OLR1, THBS1, VNN1,
SCG5, MT1E, BMP6, UPP1, DHRS2, FKBP14, TMEM100, PLPBP, ADGRG6, FABP5, PI3, RDH11, YPEL5, CLDN10, DPP4, PPP1R13B, ZNF706, TOX, F2RL1, IFI16, MCUB, AHNAK2, NPTX2, MUC16, STK17A,
GALNT6, RAPGEF5, HTR2B, GABPB1, LSM1, MT1F, SAMSN1, RUNX1, NPAS2, CRIPT, SPIN1, HOXD1, TUBB2A, SPRR1A, SPP1, OGT, EPYC, PEG3, GATA6, PDZD2, SPON1, SLC30A1, ATG3, SERPINE2, MT1HL1,
EIF1AY, ISOC1, COX7A1, FGFBP1, BBOX1, THBS2, KRT23, RGCC, CD53, KRT17, SIRPA, RAB11FIP1, RNF11, CYP3A5, FABP4, PLEKHM1, S100B, GPR137B, SEL1L3, BEX4, CGRRF1, RECQL, C7
